Compound: octopamine
Species: Homo sapiens
Database: DSigDB
Evidence: expression signature from Connectivity Map microarrays

Down in PC3 cells (43):
- ABO (ABO, alpha 1-3-N-acetylgalactosaminyltransferase and alpha 1-3-galactosyltransferase)
- AP2B1 (adaptor related protein complex 2 subunit beta 1)
- CCL2 (C-C motif chemokine ligand 2)
- CCL5 (C-C motif chemokine ligand 5)
- CEACAM7 (CEA cell adhesion molecule 7)
- CPN2 (carboxypeptidase N subunit 2)
- DMP1 (dentin matrix acidic phosphoprotein 1)
- EEA1 (early endosome antigen 1)
- FLT3LG (fms related receptor tyrosine kinase 3 ligand)
- GRM8 (glutamate metabotropic receptor 8)
- HMGB1P17 (high mobility group box 1 pseudogene 17)
- IFT74 (intraflagellar transport 74)
- IL1RN (interleukin 1 receptor antagonist)
- KCND3 (potassium voltage-gated channel subfamily D member 3)
- KLF1 (KLF transcription factor 1)
- LILRB2 (leukocyte immunoglobulin like receptor B2)
- LINC00273 (long independently transcribed non-coding RNA 273)
- LOC202181
- LOC57399
- MAGI2 (membrane associated guanylate kinase, WW and PDZ domain containing 2)
- MUC5B (mucin 5B, oligomeric mucus/gel-forming)
- PBOV1 (prostate and breast cancer overexpressed 1)
- PBRM1 (polybromo 1)
- PDAP1 (PDGFA associated protein 1)
- PDX1 (pancreatic and duodenal homeobox 1)
- POLH (DNA polymerase eta)
- PRB1 (proline rich protein BstNI subfamily 1)
- PTGER3 (prostaglandin E receptor 3)
- RAB5C (RAB5C, member RAS oncogene family)
- RBPMS (RNA binding protein, mRNA processing factor)
- RCC1 (regulator of chromosome condensation 1)
- SCAND2P (SCAN domain containing 2 pseudogene)
- SETD2 (SET domain containing 2, histone lysine methyltransferase)
- SIX3 (SIX homeobox 3)
- SLC11A1 (solute carrier family 11 member 1)
- SNAPC5 (small nuclear RNA activating complex polypeptide 5)
- SP100 (SP100 nuclear body protein)
- SPRR2B (small proline rich protein 2B)
- SSX1 (SSX family member 1)
- TJP3 (tight junction protein 3)
- UTP14A (UTP14A small subunit processome component)
- ZC3H7B (zinc finger CCCH-type containing 7B)
- ZNF652 (zinc finger protein 652)

Up in PC3 cells (2):
TK2, ZNF137P
